# NEUROG3 OE MOUSE GSE3653 CREEDSID GENE 2290 DOWN

Organism: Mus musculus (genes given as human orthologs)
Source: ChEA3 benchmark signatures
Content: genes that go down after a single transcription factor is knocked out, knocked down or overexpressed (GEO study)

Genes (206):
ACTG1, ACTR3, AKAP12, ANP32B, ARHGDIA, ASNS, ATF1, BEX1, BRD4, BTG1, C1QBP, CALR, CAPZA1, CBX3, CCN2, CCT6A, CD24, CD81, CDH11, CHCHD10, CHSY1, CITED2, CKS2, CNBP, COL3A1,
COL4A1, COX5A, COX6A1, CS, CSNK1A1, DDX17, DDX5, DEK, DHX15, DHX16, DHX9, DYNLL2, EEF1B2, EI24, EIF1, EIF2S2, EIF3F, EIF4A2, EIF4G2, EIF4H, EIF5A, ERO1A, EWSR1, F2R, FKBP1A,
FKBP3, FSCN1, FUBP3, GCSH, GJA1, GNAI2, GRSF1, GSTP1, H2AX, HMGCS1, HNRNPA0, HNRNPA2B1, HNRNPD, HNRNPH1, HNRNPK, HSPE1, IFITM1, IGF2BP2, IMPDH2, KDELR2, KHDRBS1, KLF2, KPNB1, LBR, LDHB,
LMNB1, LRRC58, LSM5, MARCKS, MARCKSL1, MAT2A, MATR3, MEG3, METTL9, MORF4L2, MRFAP1, MRPL52, MT1A, MT2A, MTM1, MYL12A, NAF1, NDUFA13, NR2F1, OAZ1, ODC1, PABPC1, PABPN1, PAICS, PAM16,
PCBP1, PCBP2, PCOLCE, PDCD4, PHB2, PHLDA1, PLTP, PPP1CB, PPP2R1A, PRDX1, PSMC4, PTCH1, PTGES3, PTMA, RAD21, RAN, RBBP4, RBBP7, RBMXL1, RNPS1, RPL10A, RPL13, RPL14, RPL15, RPL17,
RPL21, RPL23, RPL23A, RPL27, RPL27A, RPL28, RPL35, RPL35A, RPL36, RPL39, RPLP1, RPLP2, RPS10, RPS11, RPS13, RPS14, RPS17, RPS18, RPS20, RPS21, RPS24, RPS26, RPS27L, RPS28, RPS29,
RPS8, RPSA, RRM2, S100A11, SALL4, SCPEP1, SELENOP, SEM1, SET, SF1, SF3A2, SFPQ, SGK1, SLC25A3, SLC25A39, SLC2A3, SNHG6, SNHG8, SNORD47, SNRPB, SNRPE, SNRPF, SNX3, SOX2, SPARC,
SPIN1, SPP1, SRM, SRRM1, SRSF1, SRSF2, SRSF6, SRSF7, SSR3, SUMO2, TCF7L1, TKT, TMED2, TMEM165, TOMM20, TOMM6, TPT1, TRIM28, TUBA1B, UBA2, UBA52, UBAP2, UBC, VAPA, VDAC1,
VIM, WSB1, YBX1, YBX3, YWHAE, ZFP42
